Organism: Homo sapiens
Source: Harmonizome dataset Tahoe Therapeutics Tahoe 100M Perturbation Atlas
Set type: drug perturbation
Association: gene-drug perturbation associations by differential expression of gene following drug perturbation
Measurement: gene expression by RNA-seq

Increased expression (100):
FLNB, CD55, DOCK5, LMO7, MYOF, FOXO1, GAPDH, BCL2L1, PALM2AKAP2, VCL, ITGA2, TRIO, AHNAK, CD44, MBNL1, PHLDB2, ITGA6, PODXL, TSC22D1, RASAL2, CAPRIN2, PDLIM5, ESYT2, IL1RAPL1, NDRG1,
BCAR3, AKAP13, ATP2B4, MTSS1, GPRC5A, TBC1D8, CUL4B, MACF1, SLC35F3, DDAH1, LUZP1, PALLD, NAB1, ST3GAL6, ASAP2, LRRFIP1, TXNIP, SEPTIN9, RAI14, MSN, FNDC3B, DDX60L, ITGA3, PICALM, ITGBL1,
CDK6, KCNMA1, DST, MYH9, MCL1, NEK7, FN1, H1-0, NCOA3, MICAL2, EXT1, LDHA, KIAA1671, RAB10, PLAT, SETX, SLC45A4, NCEH1, MAML2, CDC42BPA, DGKD, CLIC4, EFNB2, LAMC1, ARHGAP29,
LNPEP, DUSP6, PDE4D, ENO1, ALCAM, OSMR, PLS3, PTPN14, DPYSL2, FRMD6, CD59, SEC31A, RCOR1, MT2A, METTL15, VMP1, DGKH, MECOM, ANO6, ITSN1, ADAM10, AOPEP, CRIM1, NRIP1, PARP4

Decreased expression (100):
- PTMA (prothymosin alpha)
- HSP90B1 (heat shock protein 90 beta family member 1)
- RPS6 (ribosomal protein S6)
- KIAA1217 (KIAA1217)
- HSPA5 (heat shock protein family A (Hsp70) member 5)
- TPT1 (tumor protein, translationally-controlled 1)
- NAP1L1 (nucleosome assembly protein 1 like 1)
- RPS8 (ribosomal protein S8)
- B2M (beta-2-microglobulin)
- PDIA3 (protein disulfide isomerase family A member 3)
- KDM6A (lysine demethylase 6A)
- HSP90AB1 (heat shock protein 90 alpha family class B member 1)
- RPL37A (ribosomal protein L37a)
- HLA-B (major histocompatibility complex, class I, B)
- HSP90AA1 (heat shock protein 90 alpha family class A member 1)
- RPS21 (ribosomal protein S21)
- RPS2 (ribosomal protein S2)
- RPS12 (ribosomal protein S12)
- SQSTM1 (sequestosome 1)
- GARS1 (glycyl-tRNA synthetase 1)
- OGA (O-GlcNAcase)
- PABPC1 (poly(A) binding protein cytoplasmic 1)
- ABTB2 (ankyrin repeat and BTB domain containing 2)
- PTK2 (protein tyrosine kinase 2)
- GOLGA4 (golgin A4)
- LUC7L3 (LUC7 like 3 pre-mRNA splicing factor)
- NAMPT (nicotinamide phosphoribosyltransferase)
- STC1 (stanniocalcin 1)
- MATR3 (matrin 3)
- RPS3 (ribosomal protein S3)
- DSTN (destrin, actin depolymerizing factor)
- RPL34 (ribosomal protein L34)
- RBM39 (RNA binding motif protein 39)
- DPM1 (dolichyl-phosphate mannosyltransferase subunit 1, catalytic)
- RPL37 (ribosomal protein L37)
- NUP58 (nucleoporin 58)
- RLF (RLF zinc finger)
- HNRNPU (heterogeneous nuclear ribonucleoprotein U)
- RPL35A (ribosomal protein L35a)
- RPS24 (ribosomal protein S24)
- POLR2A (RNA polymerase II subunit A)
- CANX (calnexin)
- WARS1 (tryptophanyl-tRNA synthetase 1)
- TAX1BP1 (Tax1 binding protein 1)
- TIMP3 (TIMP metallopeptidase inhibitor 3)
- ANKRD10 (ankyrin repeat domain 10)
- HNRNPH1 (heterogeneous nuclear ribonucleoprotein H1)
- TFG (trafficking from ER to golgi regulator)
- NPM1 (nucleophosmin 1)
- ARID4B (AT-rich interaction domain 4B)
- RPL26 (ribosomal protein L26)
- IRF1 (interferon regulatory factor 1)
- PHF21A (PHD finger protein 21A)
- KCMF1 (potassium channel modulatory factor 1)
- TNFRSF10B (TNF receptor superfamily member 10b)
- HLA-A (major histocompatibility complex, class I, A)
- SOD2 (superoxide dismutase 2)
- B4GALT5 (beta-1,4-galactosyltransferase 5)
- SAR1A (secretion associated Ras related GTPase 1A)
- FOSL1 (FOS like 1, AP-1 transcription factor subunit)
- SPAG9 (sperm associated antigen 9)
- SDC4 (syndecan 4)
- HELZ (helicase with zinc finger)
- RPS29 (ribosomal protein S29)
- KDM3A (lysine demethylase 3A)
- RPL23 (ribosomal protein L23)
- NOP58 (NOP58 ribonucleoprotein)
- RIPK2 (receptor interacting serine/threonine kinase 2)
- HSPH1 (heat shock protein family H (Hsp110) member 1)
- MAP3K2 (mitogen-activated protein kinase kinase kinase 2)
- RNMT (RNA guanine-7 methyltransferase)
- LRRFIP2 (LRR binding FLII interacting protein 2)
- ERO1A (endoplasmic reticulum oxidoreductase 1 alpha)
- CSDE1 (cold shock domain containing E1)
- HNRNPA2B1 (heterogeneous nuclear ribonucleoprotein A2/B1)
- RPL9 (ribosomal protein L9)
- PSMA7 (proteasome 20S subunit alpha 7)
- SUCO (SUN domain containing ossification factor)
- G3BP1 (G3BP stress granule assembly factor 1)
- ARHGAP26 (Rho GTPase activating protein 26)
- HSPD1 (heat shock protein family D (Hsp60) member 1)
- CALR (calreticulin)
- UPP1 (uridine phosphorylase 1)
- FUS (FUS DNA/RNA binding protein)
- PTPRJ (protein tyrosine phosphatase receptor type J)
- USP3 (ubiquitin specific peptidase 3)
- RPS27A (ribosomal protein S27a)
- GLRX3 (glutaredoxin 3)
- PPA1 (inorganic pyrophosphatase 1)
- GTF2B (general transcription factor IIB)
- MXD1 (MAX dimerization protein 1)
- EGLN1 (egl-9 family hypoxia inducible factor 1)
- KDM1A (lysine demethylase 1A)
- SCD (stearoyl-CoA desaturase)
- RBPJ (recombination signal binding protein for immunoglobulin kappa J region)
- MARCHF6 (membrane associated ring-CH-type finger 6)
- YWHAQ (tyrosine 3-monooxygenase/tryptophan 5-monooxygenase activation protein theta)
- PTP4A2 (protein tyrosine phosphatase 4A2)
- SEPTIN7 (septin 7)
- KCTD12 (potassium channel tetramerization domain containing 12)

Set: Zileuton_Hs 766T
Zileuton perturbation in Hs 766T cell line (Tahoe Therapeutics)
